# Muscle Hierarchical Clustered Focal GSE154254 1

Organism: Homo sapiens
Source: Enrichr library RNAseq Automatic GEO Signatures Human
Set type: genes differentially expressed between conditions of a GEO RNA-seq study

Up-regulated or higher (250):
AASS AC008522.1 AC010547.9 AC023283.1 AC068533.7 AC084219.2 AC090094.1 AC096949.1 AFF4 AHCTF1 AHNAK2 AKAP6 AL078584.1 AL109923.1 ALS2 AMOTL1 ANKRD17 ANKRD44 AP4E1 APC AQR ARHGAP5 ARHGEF12 ARID1A ARID1B
ARID2 ARID4B ASAP1 ASAP2 ASH1L ASTN2 ASXL2 ATF7 ATF7IP ATP11A ATP13A3 ATRX ATXN1L AUTS2 B3GALNT2 BAZ2A BIRC6 BLTP1 BMPR2 BMS1P4 BOD1L1 BPTF BRD10 BRPF3 BRWD3
BTAF1 CCDC186 CDK12 CEMIP2 CEP170 CHD6 CHD9 CICP16 CLCN5 CLINT1 CNOT1 COL5A2 CPED1 CPLANE1 CREBBP CRYBG3 CSNK1G1 CTD-2331H12.8 DAG1 DDX21 DICER1 DIP2B DIP2C DMXL1 DOCK9
DOP1A EDEM3 EIF4G3 ENTPD7 EP300 EP400 FAM13B FAT1 FBXW8 FER FERP1 FIGN FNIP2 FRYL GPATCH2L GPATCH8 GPR107 GRB10 GTF2I GTF3C4 HEATR1 HEATR5B HECTD4 HEG1 HELZ
HERC1 HERC2 HIP1 HIPK1 HIPK2 HIPK3 HIVEP1 HUWE1 IGF2R IREB2 IRS1 ITGA4 ITPRID2 ITSN2 JMJD1C KDM1B KDM5A KIAA1328 KIAA1549 KIDINS220 KIF1B KMT2A KMT2C KMT2D LAMC1
LCOR LIG4 LRBA LRP6 LSM12P1 LUZP1 MACF1 MAMDC2 MAPK6 MBTD1 MED1 MED12 MED13 MED13L MED14 MFAP3 MIPOL1 MPDZ MRTFB MTOR MUSK MYCBP2 MYO9A MYSM1 NAV2
NAV3 NBPF19 NCOA3 NCOR1 NCR3LG1 NEDD4 NF1 NFAT5 NIN NIPBL NR2C2 NSD1 NUP153 NUP160 OGT PANK3 PBRM1 PCNX1 PDCD11 PDPK1 PGM5P2 PRDM2 PRKAR2A PRKDC PROSER1
PRR14L PRRC2C PRUNE2 PTPN11 PTPRG PUM1 RASAL2 RBFOX2 RBM24 RC3H2 RP11-458D21.5 RP11-463D19.2 RP11-474D14.2 RP11-529K1.3 RP11-717K11.2 SACS SCAF11 SECISBP2L SEMA6A SENP7 SETD5 SIPA1L2 SLC2A3P1 SLC7A6 SMARCAD1
SMARCC1 SMARCC2 SMC1A SMG1 SPTBN1 SRCAP STARD13 SZT2 TACC1 TAF2 TAOK1 TASOR2 TCAF1 TCAF1P1 TDG TEAD1 TET1 TET2 TET3 TJP1 TNRC6A TRAPPC10 TRIM44 TRIO TRRAP
TUT4 UBR1 UBR4 UBR5 USP32 USP34 VASH2 VPS13B VPS13C WDFY3 WNK1 WWC2 XPO4 ZBED6 ZC3H13 ZC3HAV1L ZDBF2 ZKSCAN1 ZKSCAN8 ZNF106 ZNF292 ZNF462 ZNF618 ZSWIM6 ZZEF1

Down-regulated or lower (250):
RPL24, AC066615.1, FKBP8, BUD31, SNRPD2, FAM3A, RPS20, RPS15A, COX14, RPS14, ACOT1, VEGFB, LRRC75A, NINJ1, POLE4, NDUFB7, S100A6, RFNG, HOXB6, AL513523.2, MRPL4, TIMP1, RPS11, CXCR5, ELOB,
POLR2I, GUK1, COX5B, VPS28, EIF3G, PQBP1, MCRIP1, RPLP1, GAMT, BACC1, NSUN5P2, BCL7C, DNASE2, GABARAP, SQSTM1, NDUFA11, CCDC107, B3GAT3, NDUFB10, ATP5F1D, MRPL27, MRPL11, BAD, ZNF581, HIGD2A,
RPL35, MRPL28, ATP5PD, BSCL2, IRF3, MLST8, COMMD6, ZACN, SLC75A1, PSMB3, UQCRB, MDK, NME3, NPFF, MIEN1, NDUFB2, STUB1, RABAC1, ROMO1, UBL5, RPL39, CD320, RPS18, VIM, ANAPC11,
MAF1, RPL37A, MT1E, PFDN5, HDHD3, DYNLRB1, SPAG7, TXN2, CEBPB, IMP3, COA3, METTL26, NOP10, ERCC5, MRPL53, JTB, RPS15, AIP, NDUFS8, MRPL14, AL513523.1, NME2, SMIM26, FDX2, S100A13,
SSR4, PGLS, PSMB10, CHMP4A, PMVK, MRPS21, RPS25, RPS19, HCFC1R1, TCEAL3, BCAP31, RPS9, ALKBH7, COPS9, MRPS24, RPL41, UQCR11, AKR1C3, DHRS4L2, NDUFS6, RPL13, RPL37, TRIR, OVCA2, TXNDC17,
NSMCE1, CD63, TCEA2, RPL36, NDUFA8, ZFAND2B, VKORC1, RPS19BP1, TRMT112, COX6B1, LAGE3, CTSD, DGCR6L, USE1, RPL34, NENF, POLD4, MRPL40, SDF2, MRPS34, RP11-309L24.6, BRMS1, TMEM250, EPHX1, NUPR1,
LMAN2, IFI27L2, MAP2K2, RP11-434D12.1, UFC1, MRPL36, RPS21, PHF1, ADIRF, LAMTOR4, DDIT3, AKR7A2, NDUFS7, NPC2, MRPL54, RPS26, CEMP1, NDUFA13, C11orf98, PAXX, MXRA8, OAF, SNX21, CISD3, TCHP,
CCS, CUEDC2, ZNHIT1, RPL27A, GNPTG, ACY1, FAM50A, GPX1, RPS28, RPS27, ACAA1, HMG20B, SMIM29, COPRS, ITPA, TMEM147, ARL6IP4, FTH1, AURKAIP1, HSPB1, THYN1, ATRAID, CST3, GADD45GIP1, RPL36AL,
DDT, RP11-34P13.15, MT2A, ATP5ME, TOMM7, CIB1, MPG, NOP53, BLVRB, PLAUR, PKIG, MVD, WDR83OS, RPLP2, MSRB2, TSEN34, KRTCAP2, TSR3, PRDX2, CNPY2, FAU, UBXN1, RPL13A, UQCRQ, GPX4,
MVP, AC110615.1, SERF2, UQCC2, SAT2, C12orf57, MZT2B, ASS1, COX4I1, CHMP2A, PIR, RPL18, RNASEK, POLR2J, EDF1, PTGES2, MAP1LC3A, NQO1, RNF181, APRT, STX10, SPR, SELENOM, LAMTOR2, PHPT1

Study: GSE154254
